CPC020 A549 6H-BRD-K94173926-10.0
Homo sapiens, Enrichr library LINCS L1000 Chem Pert

Set type: genes differentially expressed after treatment with a drug or compound
Resource: https://clue.io/

Up-regulated or higher (120):
- ANXA2P2 (annexin A2 pseudogene 2)
- COL8A2 (collagen type VIII alpha 2 chain)
- GRIK1 (glutamate ionotropic receptor kainate type subunit 1)
- DERA (deoxyribose-phosphate aldolase)
- NQO2 (N-ribosyldihydronicotinamide:quinone dehydrogenase 2)
- SOX11 (SRY-box transcription factor 11)
- ANXA2P1 (annexin A2 pseudogene 1)
- ADH5 (alcohol dehydrogenase 5 (class III), chi polypeptide)
- RFPL2 (ret finger protein like 2)
- ARID1A (AT-rich interaction domain 1A)
- NCK2 (NCK adaptor protein 2)
- SQLE (squalene epoxidase)
- CDC14B (cell division cycle 14B)
- BTBD2 (BTB domain containing 2)
- MNAT1 (MNAT1 component of CDK activating kinase)
- ATXN2L (ataxin 2 like)
- PRCP (prolylcarboxypeptidase)
- GAPDH (glyceraldehyde-3-phosphate dehydrogenase)
- PTK2B (protein tyrosine kinase 2 beta)
- TIPARP (TCDD inducible poly(ADP-ribose) polymerase)
- RGS5 (regulator of G protein signaling 5)
- NPEPL1 (aminopeptidase like 1)
- PLP1 (proteolipid protein 1)
- TRIM13 (tripartite motif containing 13)
- DYRK2 (dual specificity tyrosine phosphorylation regulated kinase 2)
- TEX10 (testis expressed 10)
- SPEN (spen family transcriptional repressor)
- ATP2B2 (ATPase plasma membrane Ca2+ transporting 2)
- ZNF839 (zinc finger protein 839)
- TAF1A (TATA-box binding protein associated factor, RNA polymerase I subunit A)
- PLXDC1 (plexin domain containing 1)
- ALMS1 (ALMS1 centrosome and basal body associated protein)
- SLC29A1 (solute carrier family 29 member 1 (Augustine blood group))
- SSTR3 (somatostatin receptor 3)
- SIKE1 (suppressor of IKBKE 1)
- CLDN7 (claudin 7)
- DNAH9 (dynein axonemal heavy chain 9)
- ZZEF1 (zinc finger ZZ-type and EF-hand domain containing 1)
- ADCY2 (adenylate cyclase 2)
- ESR1 (estrogen receptor 1)
- ATAD2 (ATPase family AAA domain containing 2)
- RPA1 (replication protein A1)
- RPL18 (ribosomal protein L18)
- AQP1 (aquaporin 1 (Colton blood group))
- C5 (complement C5)
- EI24 (EI24 autophagy associated transmembrane protein)
- SLC3A2 (solute carrier family 3 member 2)
- CBLL1 (Cbl proto-oncogene like 1)
- BOP1 (BOP1 ribosomal biogenesis factor)
- HSD17B11 (hydroxysteroid 17-beta dehydrogenase 11)
- HMOX1 (heme oxygenase 1)
- POLR1HASP (POLR1H antisense, pseudogene)
- ATP2C1 (ATPase secretory pathway Ca2+ transporting 1)
- ADAM10 (ADAM metallopeptidase domain 10)
- PHKB (phosphorylase kinase regulatory subunit beta)
- CYSLTR2 (cysteinyl leukotriene receptor 2)
- CD33 (CD33 molecule)
- CCL25 (C-C motif chemokine ligand 25)
- CORIN (corin, serine peptidase)
- JUN (Jun proto-oncogene, AP-1 transcription factor subunit)
- PLXNA1 (plexin A1)
- ATP2B1 (ATPase plasma membrane Ca2+ transporting 1)
- B4GALT1 (beta-1,4-galactosyltransferase 1)
- ZSCAN12 (zinc finger and SCAN domain containing 12)
- CORT (cortistatin)
- SPPL2B (signal peptide peptidase like 2B)
- HDC (histidine decarboxylase)
- FBXL12 (F-box and leucine rich repeat protein 12)
- CDH3 (cadherin 3)
- RFC2 (replication factor C subunit 2)
- CD7 (CD7 molecule)
- BAHCC1 (BAH domain and coiled-coil containing 1)
- GULP1 (GULP PTB domain containing engulfment adaptor 1)
- RREB1 (ras responsive element binding protein 1)
- SLC38A7 (solute carrier family 38 member 7)
- POLR3F (RNA polymerase III subunit F)
- KLHL26 (kelch like family member 26)
- GRID2 (glutamate ionotropic receptor delta type subunit 2)
- SNCA (synuclein alpha)
- ASRGL1 (asparaginase and isoaspartyl peptidase 1)
- PODXL (podocalyxin like)
- THAP11 (THAP domain containing 11)
- DCAF10 (DDB1 and CUL4 associated factor 10)
- APOOL (apolipoprotein O like)
- TCF12 (transcription factor 12)
- P4HA2 (prolyl 4-hydroxylase subunit alpha 2)
- SLC30A10 (solute carrier family 30 member 10)
- RFX1 (regulatory factor X1)
- CD81 (CD81 molecule)
- SLC22A1 (solute carrier family 22 member 1)
- ZNRF4 (zinc and ring finger 4)
- CPA4 (carboxypeptidase A4)
- CD40 (CD40 molecule)
- DYNC1LI2 (dynein cytoplasmic 1 light intermediate chain 2)
- ZYX (zyxin)
- SNAPC3 (small nuclear RNA activating complex polypeptide 3)
- PROS1 (protein S)
- SLC27A3 (solute carrier family 27 member 3)
- PLS3 (plastin 3)
- ELAVL1 (ELAV like RNA binding protein 1)
- RAD50 (RAD50 double strand break repair protein)
- EDA2R (ectodysplasin A2 receptor)
- EPOR (erythropoietin receptor)
- GNG5 (G protein subunit gamma 5)
- ZNF83 (zinc finger protein 83)
- CEP76 (centrosomal protein 76)
- PSMB10 (proteasome 20S subunit beta 10)
- ERAP1 (endoplasmic reticulum aminopeptidase 1)
- COTL1 (coactosin like F-actin binding protein 1)
- ENTREP3 (endosomal transmembrane epsin interactor 3)
- REEP4 (receptor accessory protein 4)
- SPN (sialophorin)
- HEMK1 (HemK methyltransferase 1, mitochondrial release factors N(5)-glutamine)
- ANKRD12 (ankyrin repeat domain 12)
- C11orf71 (chromosome 11 open reading frame 71)
- C2CD5 (C2 calcium dependent domain containing 5)
- ZSCAN16 (zinc finger and SCAN domain containing 16)
- ZRSR2 (zinc finger CCCH-type, RNA binding motif and serine/arginine rich 2)
- EPB41L2 (erythrocyte membrane protein band 4.1 like 2)
- PLSCR2 (phospholipid scramblase 2)

Down-regulated or lower (28):
DOCK6, PARD3, GTF2E2, ANK1, GYG2, OXCT1, CTSD, CENPC, KDELR2, PVR, FLAD1, MRPL24, NR2E3, APAF1, DIMT1, SNHG20, OLFML2B, FAM234B, HOXD10, ANAPC5, ACTR5, TP53BP1, PVALB, CDK16, APOA1,
CPOX, XBP1, SLC25A16
